Organism: Homo sapiens
Source: Harmonizome dataset Tahoe Therapeutics Tahoe 100M Perturbation Atlas
Set type: drug perturbation
Association: gene-drug perturbation associations by differential expression of gene following drug perturbation
Measurement: gene expression by RNA-seq

Increased expression (100):
- HSP90AA1 (heat shock protein 90 alpha family class A member 1)
- FNDC3B (fibronectin type III domain containing 3B)
- LDHA (lactate dehydrogenase A)
- HSP90AB1 (heat shock protein 90 alpha family class B member 1)
- IGFBP3 (insulin like growth factor binding protein 3)
- MSN (moesin)
- CTNNA1 (catenin alpha 1)
- LAMP2 (lysosome associated membrane protein 2)
- ASPH (aspartate beta-hydroxylase)
- UBC (ubiquitin C)
- MYH9 (myosin heavy chain 9)
- HNRNPA2B1 (heterogeneous nuclear ribonucleoprotein A2/B1)
- SPTBN1 (spectrin beta, non-erythrocytic 1)
- MACF1 (microtubule actin crosslinking factor 1)
- PABPC1 (poly(A) binding protein cytoplasmic 1)
- AMOTL1 (angiomotin like 1)
- FMNL2 (formin like 2)
- NAP1L1 (nucleosome assembly protein 1 like 1)
- PARP14 (poly(ADP-ribose) polymerase family member 14)
- ABL2 (ABL proto-oncogene 2, non-receptor tyrosine kinase)
- ANKRD1 (ankyrin repeat domain 1)
- KTN1 (kinectin 1)
- RUNX1 (RUNX family transcription factor 1)
- FLNA (filamin A)
- SQSTM1 (sequestosome 1)
- BNIP3L (BCL2 interacting protein 3 like)
- HUWE1 (HECT, UBA and WWE domain containing E3 ubiquitin protein ligase 1)
- ANGPTL4 (angiopoietin like 4)
- ANXA2 (annexin A2)
- CDK6 (cyclin dependent kinase 6)
- BHLHE40 (basic helix-loop-helix family member e40)
- CLIC4 (CLIC family member 4)
- CANX (calnexin)
- ALCAM (activated leukocyte cell adhesion molecule)
- ACTN1 (actinin alpha 1)
- NPM1 (nucleophosmin 1)
- CLIP4 (CAP-Gly domain containing linker protein family member 4)
- EEF1A1 (eukaryotic translation elongation factor 1 alpha 1)
- PKM (pyruvate kinase M1/2)
- SPAG9 (sperm associated antigen 9)
- EIF4G2 (eukaryotic translation initiation factor 4 gamma 2)
- DYNC1H1 (dynein cytoplasmic 1 heavy chain 1)
- DST (dystonin)
- SCARB2 (scavenger receptor class B member 2)
- HIVEP2 (HIVEP zinc finger 2)
- HDAC9 (histone deacetylase 9)
- ENO1 (enolase 1)
- TRIO (trio Rho guanine nucleotide exchange factor)
- FLNB (filamin B)
- PPFIBP1 (PPFIB scaffold protein 1)
- INPP5F (inositol polyphosphate-5-phosphatase F)
- HNRNPA1 (heterogeneous nuclear ribonucleoprotein A1)
- DNAJA1 (DnaJ heat shock protein family (Hsp40) member A1)
- NR3C1 (nuclear receptor subfamily 3 group C member 1)
- SYNE2 (spectrin repeat containing nuclear envelope protein 2)
- SOD2 (superoxide dismutase 2)
- OXSR1 (oxidative stress responsive kinase 1)
- NOTCH2 (notch receptor 2)
- DDX5 (DEAD-box helicase 5)
- PGK1 (phosphoglycerate kinase 1)
- MBNL1 (muscleblind like splicing regulator 1)
- CCND1 (cyclin D1)
- GOLGB1 (golgin B1)
- SIPA1L1 (signal induced proliferation associated 1 like 1)
- ASCC3 (activating signal cointegrator 1 complex subunit 3)
- SON (SON DNA and RNA binding protein)
- SMAD3 (SMAD family member 3)
- TPI1 (triosephosphate isomerase 1)
- ANKRD28 (ankyrin repeat domain 28)
- ABTB2 (ankyrin repeat and BTB domain containing 2)
- KIF5B (kinesin family member 5B)
- BRIP1 (BRCA1 interacting DNA helicase 1)
- TM4SF1 (transmembrane 4 L six family member 1)
- COG5 (component of oligomeric golgi complex 5)
- GALNT2 (polypeptide N-acetylgalactosaminyltransferase 2)
- IL6ST (interleukin 6 cytokine family signal transducer)
- SRRM2 (serine/arginine repetitive matrix 2)
- AKAP9 (A-kinase anchoring protein 9)
- UBR4 (ubiquitin protein ligase E3 component n-recognin 4)
- EIF5 (eukaryotic translation initiation factor 5)
- SFTPA2 (surfactant protein A2)
- LOC102724023 (glutamine amidotransferase class 1 domain containing 3B)
- AFDN (afadin, adherens junction formation factor)
- RYBP (RING1 and YY1 binding protein)
- CD44 (CD44 molecule (IN blood group))
- PEAK1 (pseudopodium enriched atypical kinase 1)
- EMP1 (epithelial membrane protein 1)
- CTSB (cathepsin B)
- SSH1 (slingshot protein phosphatase 1)
- AKAP12 (A-kinase anchoring protein 12)
- EIF2AK2 (eukaryotic translation initiation factor 2 alpha kinase 2)
- PIK3R3 (phosphoinositide-3-kinase regulatory subunit 3)
- RPL3 (ribosomal protein L3)
- SP100 (SP100 nuclear body protein)
- KPNA4 (karyopherin subunit alpha 4)
- ERC2 (ELKS/RAB6-interacting/CAST family member 2)
- IQGAP1 (IQ motif containing GTPase activating protein 1)
- TNIP1 (TNFAIP3 interacting protein 1)
- CENPF (centromere protein F)
- CHD1 (chromodomain helicase DNA binding protein 1)

Decreased expression (100):
NLGN1, MT2A, LSAMP, TMSB10, RPL35A, RPLP1, IMMP2L, NRG3, PTMA, SERPINE2, RPS6, FTL, HSPA5, RPL34, RPS21, MT1X, RPL12, RPL23, RPL37A, VIM, FRMD4A, S100A9, RPS12, SPARC, RPL38,
RPL36, FMN1, RPS23, RPS29, RPLP2, RPS3, TPT1, HSP90B1, KAZN, RPL36A, RPS14, RPS19, DDX17, RAD51B, RPS27A, ATP1B3, ARPC1B, POTEF, RPL27, PRAME, FHIT, POLR2F, RPS8, RPS13, RPS24,
RPL19, RPL28, RPL26, RPL31, KHDRBS1, S100A6, UBE2D2, RPL35, BCAS3, LAMTOR5, RPL32, IGF1R, RPL27A, ICAM1, IFI6, COMMD10, RPL5, RPS20, RPL37, RPS27, UQCRB, UBL5, ITGB3, SCD, ATF4,
SREBF2, XPNPEP3, EIF1, GOLGA4, LOC112694756, RPS16, SEC61G, GNAS, ENO2, MFSD12, UQCRQ, RPL9, RAB7A, CHCHD2, RPS11, LGALS1, SNU13, KPNB1, SPCS1, DIP2C, HMGB1, THOC2, CADM1, MYL12B, ACBD3

Gene list: LY-2584702 (tosylate salt)_SK-MEL-2
LY-2584702 (tosylate salt) perturbation in SK-MEL-2 cell line (Tahoe Therapeutics)
